S-Adenosyl-L-methionine (disulfate tosylate)_CFPAC-1
Homo sapiens, Harmonizome dataset Tahoe Therapeutics Tahoe 100M Perturbation Atlas

S-Adenosyl-L-methionine (disulfate tosylate) perturbation in CFPAC-1 cell line (Tahoe Therapeutics)

Set type: drug perturbation
Association: gene-drug perturbation associations by differential expression of gene following drug perturbation
Measurement: gene expression by RNA-seq

Increased expression (100):
- HSP90B1 (heat shock protein 90 beta family member 1)
- MYH9 (myosin heavy chain 9)
- SPTBN1 (spectrin beta, non-erythrocytic 1)
- NPM1 (nucleophosmin 1)
- BRD2 (bromodomain containing 2)
- ERRFI1 (ERBB receptor feedback inhibitor 1)
- HSP90AB1 (heat shock protein 90 alpha family class B member 1)
- AKAP12 (A-kinase anchoring protein 12)
- ITGA2 (integrin subunit alpha 2)
- APLP2 (amyloid beta precursor like protein 2)
- PPP1R15A (protein phosphatase 1 regulatory subunit 15A)
- PPARD (peroxisome proliferator activated receptor delta)
- MACF1 (microtubule actin crosslinking factor 1)
- PLEC (plectin)
- TNIP1 (TNFAIP3 interacting protein 1)
- HNRNPA1 (heterogeneous nuclear ribonucleoprotein A1)
- KTN1 (kinectin 1)
- RPS2 (ribosomal protein S2)
- HIVEP2 (HIVEP zinc finger 2)
- HSPA5 (heat shock protein family A (Hsp70) member 5)
- TPM3 (tropomyosin 3)
- PNN (pinin, desmosome associated protein)
- LAMC2 (laminin subunit gamma 2)
- SFPQ (splicing factor proline and glutamine rich)
- CTNND1 (catenin delta 1)
- AKAP13 (A-kinase anchoring protein 13)
- HOOK2 (hook microtubule tethering protein 2)
- MSN (moesin)
- AREG (amphiregulin)
- FAM107B (family with sequence similarity 107 member B)
- HNRNPDL (heterogeneous nuclear ribonucleoprotein D like)
- DSCAM (DS cell adhesion molecule)
- VEGFA (vascular endothelial growth factor A)
- LUC7L3 (LUC7 like 3 pre-mRNA splicing factor)
- HSPA8 (heat shock protein family A (Hsp70) member 8)
- LAMB1 (laminin subunit beta 1)
- RAB8B (RAB8B, member RAS oncogene family)
- MCL1 (MCL1 apoptosis regulator, BCL2 family member)
- SMAD3 (SMAD family member 3)
- EEF1A1 (eukaryotic translation elongation factor 1 alpha 1)
- NFE2L1 (NFE2 like bZIP transcription factor 1)
- RPL3 (ribosomal protein L3)
- ANKRD11 (ankyrin repeat domain 11)
- UBA6 (ubiquitin like modifier activating enzyme 6)
- DNAJC5 (DnaJ heat shock protein family (Hsp40) member C5)
- SPSB1 (splA/ryanodine receptor domain and SOCS box containing 1)
- MAP2K1 (mitogen-activated protein kinase kinase 1)
- MYO5B (myosin VB)
- SET (SET nuclear proto-oncogene)
- HNRNPH1 (heterogeneous nuclear ribonucleoprotein H1)
- CANX (calnexin)
- DDIT4 (DNA damage inducible transcript 4)
- HYOU1 (hypoxia up-regulated 1)
- HSPA9 (heat shock protein family A (Hsp70) member 9)
- NUP58 (nucleoporin 58)
- PDIA6 (protein disulfide isomerase family A member 6)
- APP (amyloid beta precursor protein)
- ADM (adrenomedullin)
- ELL2 (elongation factor for RNA polymerase II 2)
- BCAR3 (BCAR3 adaptor protein, NSP family member)
- PABPC1 (poly(A) binding protein cytoplasmic 1)
- KMT2E (lysine methyltransferase 2E (inactive))
- OGA (O-GlcNAcase)
- SRP54 (signal recognition particle 54)
- MAP4K4 (mitogen-activated protein kinase kinase kinase kinase 4)
- EIF4G2 (eukaryotic translation initiation factor 4 gamma 2)
- CCNL1 (cyclin L1)
- EIF5 (eukaryotic translation initiation factor 5)
- DNAJC3 (DnaJ heat shock protein family (Hsp40) member C3)
- ZFC3H1 (zinc finger C3H1-type containing)
- WWTR1 (WW domain containing transcription regulator 1)
- HKDC1 (hexokinase domain containing 1)
- PFKFB3 (6-phosphofructo-2-kinase/fructose-2,6-biphosphatase 3)
- CHD1 (chromodomain helicase DNA binding protein 1)
- LAMC1 (laminin subunit gamma 1)
- JAK1 (Janus kinase 1)
- PDIA4 (protein disulfide isomerase family A member 4)
- OPTN (optineurin)
- PRRC2C (proline rich coiled-coil 2C)
- YTHDC1 (YTH N6-methyladenosine RNA binding protein C1)
- PCBP2 (poly(rC) binding protein 2)
- PLAUR (plasminogen activator, urokinase receptor)
- TMF1 (TATA element modulatory factor 1)
- DSPP (dentin sialophosphoprotein)
- CDCP1 (CUB domain containing protein 1)
- ELF3 (E74 like ETS transcription factor 3)
- HNRNPU (heterogeneous nuclear ribonucleoprotein U)
- TRA2B (transformer 2 beta homolog)
- TUFT1 (tuftelin 1)
- EIF4A2 (eukaryotic translation initiation factor 4A2)
- CAPRIN2 (caprin family member 2)
- EEF2 (eukaryotic translation elongation factor 2)
- BARX2 (BARX homeobox 2)
- PDIA3 (protein disulfide isomerase family A member 3)
- RPS18 (ribosomal protein S18)
- SEL1L (SEL1L adaptor subunit of SYVN1 ubiquitin ligase)
- TXNIP (thioredoxin interacting protein)
- HUWE1 (HECT, UBA and WWE domain containing E3 ubiquitin protein ligase 1)
- SPAG9 (sperm associated antigen 9)
- KDM6A (lysine demethylase 6A)

Decreased expression (100):
- TMSB10 (thymosin beta 10)
- ERO1A (endoplasmic reticulum oxidoreductase 1 alpha)
- FTH1 (ferritin heavy chain 1)
- IGFBP3 (insulin like growth factor binding protein 3)
- CP (ceruloplasmin)
- GAPDH (glyceraldehyde-3-phosphate dehydrogenase)
- MMP7 (matrix metallopeptidase 7)
- SYNE2 (spectrin repeat containing nuclear envelope protein 2)
- FUT8 (fucosyltransferase 8)
- TANC2 (tetratricopeptide repeat, ankyrin repeat and coiled-coil containing 2)
- F3 (coagulation factor III, tissue factor)
- MAML2 (mastermind like transcriptional coactivator 2)
- SEMA4B (semaphorin 4B)
- ANXA2 (annexin A2)
- KRT19 (keratin 19)
- EHBP1 (EH domain binding protein 1)
- EFNA5 (ephrin A5)
- HLA-B (major histocompatibility complex, class I, B)
- ENO1 (enolase 1)
- VIM (vimentin)
- IFI27 (interferon alpha inducible protein 27)
- SCD (stearoyl-CoA desaturase)
- S100A6 (S100 calcium binding protein A6)
- ISG15 (ISG15 ubiquitin like modifier)
- RPL35A (ribosomal protein L35a)
- TPT1 (tumor protein, translationally-controlled 1)
- PGK1 (phosphoglycerate kinase 1)
- HMGA1 (high mobility group AT-hook 1)
- HIF1A (hypoxia inducible factor 1 subunit alpha)
- RAD51B (RAD51 paralog B)
- TM4SF1 (transmembrane 4 L six family member 1)
- HLA-A (major histocompatibility complex, class I, A)
- IFITM1 (interferon induced transmembrane protein 1)
- SLC5A3 (solute carrier family 5 member 3)
- MUC4 (mucin 4, cell surface associated)
- SP100 (SP100 nuclear body protein)
- RPL23 (ribosomal protein L23)
- FTL (ferritin light chain)
- GPRC5A (G protein-coupled receptor class C group 5 member A)
- SERPINA1 (serpin family A member 1)
- NT5C2 (5'-nucleotidase, cytosolic II)
- LOC112694756 (uncharaterized LOC112694756)
- IFI6 (interferon alpha inducible protein 6)
- B2M (beta-2-microglobulin)
- NCKAP5 (NCK associated protein 5)
- LPP (LIM domain containing preferred translocation partner in lipoma)
- CD2AP (CD2 associated protein)
- CD55 (CD55 molecule (Cromer blood group))
- TMSB4X (thymosin beta 4 X-linked)
- GNAS (GNAS complex locus)
- LCN2 (lipocalin 2)
- HLA-E (major histocompatibility complex, class I, E)
- PKM (pyruvate kinase M1/2)
- ALCAM (activated leukocyte cell adhesion molecule)
- RPLP1 (ribosomal protein lateral stalk subunit P1)
- PATJ (PATJ crumbs cell polarity complex component)
- RPL34 (ribosomal protein L34)
- LASP1 (LIM and SH3 protein 1)
- TAPBP (TAP binding protein)
- IRAK3 (interleukin 1 receptor associated kinase 3)
- OSMR (oncostatin M receptor)
- NDRG1 (N-myc downstream regulated 1)
- RPS24 (ribosomal protein S24)
- ANXA4 (annexin A4)
- PTTG1IP (PTTG1 interacting protein)
- LAMB3 (laminin subunit beta 3)
- CEMIP (cell migration inducing hyaluronidase 1)
- PTMA (prothymosin alpha)
- FAM162A (family with sequence similarity 162 member A)
- MCU (mitochondrial calcium uniporter)
- ZFP36L1 (ZFP36 like 1 zinc finger CCCH-type)
- RBPJ (recombination signal binding protein for immunoglobulin kappa J region)
- MRPS6 (mitochondrial ribosomal protein S6)
- C3 (complement C3)
- SLC38A1 (solute carrier family 38 member 1)
- SEMA3A (semaphorin 3A)
- PDLIM5 (PDZ and LIM domain 5)
- EGR1 (early growth response 1)
- MUC16 (mucin 16, cell surface associated)
- MT1X (metallothionein 1X)
- PARP14 (poly(ADP-ribose) polymerase family member 14)
- IFITM3 (interferon induced transmembrane protein 3)
- NRG1 (neuregulin 1)
- LDHA (lactate dehydrogenase A)
- SESTD1 (SEC14 and spectrin domain containing 1)
- CD47 (CD47 molecule)
- FNDC3B (fibronectin type III domain containing 3B)
- GNB1 (G protein subunit beta 1)
- ARHGAP32 (Rho GTPase activating protein 32)
- TBL1XR1 (TBL1X/Y related 1)
- ST8SIA6 (ST8 alpha-N-acetyl-neuraminide alpha-2,8-sialyltransferase 6)
- COXFA4L3 (cytochrome c oxidase associated subunit FA4L3)
- RASAL2 (RAS protein activator like 2)
- IGF1R (insulin like growth factor 1 receptor)
- SERPINB1 (serpin family B member 1)
- CDK6 (cyclin dependent kinase 6)
- NPEPPS (aminopeptidase puromycin sensitive)
- TUBB (tubulin beta class I)
- ADAM28 (ADAM metallopeptidase domain 28)
- H1-0 (H1.0 linker histone)
